# CPC004 HCC515 24H-niclosamide-10.0

Organism: Homo sapiens
Source: Enrichr library LINCS L1000 Chem Pert
Set type: genes differentially expressed after treatment with a drug or compound
Resource: https://clue.io/

Up-regulated or higher (109):
- ACAA2 (acetyl-CoA acyltransferase 2)
- ACTG1 (actin gamma 1)
- ACTR1A (actin related protein 1A)
- ADCYAP1 (adenylate cyclase activating polypeptide 1)
- AGO2 (argonaute RISC catalytic component 2)
- AKR1C2 (aldo-keto reductase family 1 member C2)
- ALOX5AP (arachidonate 5-lipoxygenase activating protein)
- ANGPT2 (angiopoietin 2)
- APOE (apolipoprotein E)
- ASRGL1 (asparaginase and isoaspartyl peptidase 1)
- ATP6V0E1 (ATPase H+ transporting V0 subunit e1)
- ATXN10 (ataxin 10)
- BICRAL (BICRA like chromatin remodeling complex associated protein)
- BTF3P11 (basic transcription factor 3 pseudogene 11)
- C5 (complement C5)
- CA5BP1 (carbonic anhydrase 5B pseudogene 1)
- CACNA1D (calcium voltage-gated channel subunit alpha1 D)
- CACNG5 (calcium voltage-gated channel auxiliary subunit gamma 5)
- CALM1 (calmodulin 1)
- CAMK2B (calcium/calmodulin dependent protein kinase II beta)
- CAPG (capping actin protein, gelsolin like)
- CAPN10 (calpain 10)
- CAV2 (caveolin 2)
- CAV3 (caveolin 3)
- CCKAR (cholecystokinin A receptor)
- CCL25 (C-C motif chemokine ligand 25)
- CCR9 (C-C motif chemokine receptor 9)
- CDC20 (cell division cycle 20)
- CDH3 (cadherin 3)
- CDHR1 (cadherin related family member 1)
- CDK4 (cyclin dependent kinase 4)
- CDKN1B (cyclin dependent kinase inhibitor 1B)
- CDKN2A (cyclin dependent kinase inhibitor 2A)
- CEP72 (centrosomal protein 72)
- CFP (complement factor properdin)
- CHCHD7 (coiled-coil-helix-coiled-coil-helix domain containing 7)
- CLASP2 (cytoplasmic linker associated protein 2)
- CNKSR1 (connector enhancer of kinase suppressor of Ras 1)
- COL1A1 (collagen type I alpha 1 chain)
- COPS7A (COP9 signalosome subunit 7A)
- CORT (cortistatin)
- CRBN (cereblon)
- CSF2 (colony stimulating factor 2)
- DAPK1 (death associated protein kinase 1)
- DCAF10 (DDB1 and CUL4 associated factor 10)
- DDX18 (DEAD-box helicase 18)
- DENND2D (DENN domain containing 2D)
- DGAT1 (diacylglycerol O-acyltransferase 1)
- DHRS7 (dehydrogenase/reductase 7)
- DLEC1 (DLEC1 cilia and flagella associated protein)
- DNMT3L (DNA methyltransferase 3 like)
- DOCK6 (dedicator of cytokinesis 6)
- DPM2 (dolichyl-phosphate mannosyltransferase subunit 2, regulatory)
- DSTNP2 (DSTN pseudogene 2)
- DTL (denticleless E3 ubiquitin protein ligase adapter)
- EEF1E1 (eukaryotic translation elongation factor 1 epsilon 1)
- ELAVL1 (ELAV like RNA binding protein 1)
- ELP4 (elongator acetyltransferase complex subunit 4)
- ENDOU (endonuclease, poly(U) specific)
- ERBIN (erbb2 interacting protein)
- ERLIN1 (ER lipid raft associated 1)
- ESR1 (estrogen receptor 1)
- ETV2 (ETS variant transcription factor 2)
- EZH1 (enhancer of zeste 1 polycomb repressive complex 2 subunit)
- FAM53C (family with sequence similarity 53 member C)
- FRS2 (fibroblast growth factor receptor substrate 2)
- FSCN1 (fascin actin-bundling protein 1)
- GATAD1 (GATA zinc finger domain containing 1)
- GATD3 (glutamine amidotransferase class 1 domain containing 3)
- GCFC2 (GC-rich sequence DNA-binding factor 2)
- GRM7 (glutamate metabotropic receptor 7)
- GTF2F1 (general transcription factor IIF subunit 1)
- GTF2H2B (general transcription factor IIH subunit 2B (pseudogene))
- GTSE1 (G2 and S-phase expressed 1)
- GUCY1B1 (guanylate cyclase 1 soluble subunit beta 1)
- GUCY1B2 (guanylate cyclase 1 soluble subunit beta 2 (pseudogene))
- HAUS5 (HAUS augmin like complex subunit 5)
- HEBP1 (heme binding protein 1)
- HIGD1B (HIG1 hypoxia inducible domain family member 1B)
- HIGD2A (HIG1 hypoxia inducible domain family member 2A)
- HSD17B11 (hydroxysteroid 17-beta dehydrogenase 11)
- HTR5A (5-hydroxytryptamine receptor 5A)
- INF2 (inverted formin 2)
- ITGA10 (integrin subunit alpha 10)
- KDM4B (lysine demethylase 4B)
- KIAA0753 (KIAA0753)
- KRT4 (keratin 4)
- LINC03124 (long independently transcribed non-coding RNA 3124)
- MPIG6B (megakaryocyte and platelet inhibitory receptor G6b)
- NOTCH1 (notch receptor 1)
- NOX1 (NADPH oxidase 1)
- OAT (ornithine aminotransferase)
- PHKB (phosphorylase kinase regulatory subunit beta)
- PKP3 (plakophilin 3)
- PMM2 (phosphomannomutase 2)
- POLE2 (DNA polymerase epsilon 2, accessory subunit)
- PSG1 (pregnancy specific beta-1-glycoprotein 1)
- PTK2B (protein tyrosine kinase 2 beta)
- SDHAF3 (succinate dehydrogenase complex assembly factor 3)
- SLC27A3 (solute carrier family 27 member 3)
- STK10 (serine/threonine kinase 10)
- SYK (spleen associated tyrosine kinase)
- SYNGR3 (synaptogyrin 3)
- TAX1BP1 (Tax1 binding protein 1)
- TBC1D1 (TBC1 domain family member 1)
- TNFRSF11B (TNF receptor superfamily member 11b)
- TRAP1 (TNF receptor associated protein 1)
- TRIM13 (tripartite motif containing 13)
- VWA7 (von Willebrand factor A domain containing 7)

Down-regulated or lower (262):
APRT, CNTLN, ASGR1, AP4S1, BABAM2, JMJD7, FGF18, ARL1, ASB1, ZNF862, CENPA, PIP4K2B, COPE, ARAP3, CHD7, ADCY2, CDC14A, OXCT1, EID1, BTN3A1, PIGB, AHCYL2, CCL5, ADCY1, COMT,
MAPKAPK5, CES1, HLA-DMA, FERMT2, HMGCS1, FGFR1, AMH, CDH18, APP, APPBP2, FAM53B, LAGE3, RNF128, KNOP1, BCL6, CALR, H2AC6, CALU, FBXO5, FRAT1, AP3S2, ADAM3A, PTPRC, CDC42EP3, ANAPC5,
CRK, LINC01565, PRKACA, FLJ11292, GABRG2, LRRC41, GPATCH3, PTK2, HNRNPC, RRN3, ABCC6, FLAD1, DOT1L, PPP1R13B, ADCK2, HAMP, ANGPT2, CHRNA4, AMBRA1, CD164, ALOX12B, GPLD1, CAPNS1, SATB1, HESX1,
HIF1AN, ISL1, IKBKE, STAT5B, HROB, COX5B, TIMM17B, ATP6V1D, ITGB5, CCDC33, MACF1, CHD9, P4HTM, DCAKD, ARHGAP26, BTD, GUCA2B, H4C4, ZNF10, IL27RA, DNAJC1, ANKHD1, TRAM2, GK, SLC37A4,
POP4, FBXW4P1, ATP2C1, AGGF1, XBP1, EPHB1, GML, GAS7, HADHA, FGFR2, EED, GPRASP3, DBN1, SNHG20, CABP1, DNAAF1, FUBP1, ARMC8, CHKA, ELMO1, ZNF821, DNPH1, KCNK15, DEGS1, CYP1A1,
AAK1, GMIP, CLDN9, ASB8, BMAL1, HPCA, GFI1B, ADGRA2, JMJD6, CD47, GMPR2, ADAMTS7, DPY19L2P2, CRYAB, GTF2A1, FUT2, CRB1, CES3, H2AC4, DYNC1H1, MBTPS1, BCLAF1, PSME2, ARSB, ALAD,
CAPRIN1, C6orf62, LSR, AVEN, ATP8B4, ACTR5, ADRB2, GTF2E2, FRAT2, CDC123, ATP6V0E1, AMD1, C2CD2, CXCR3, ATP5MJ, CTRL, ALOX12, GATA3, CD84, COL4A6, ATP6V0A1, CIAO3, FZD2, DFFB, ALOX5,
DAXX, ADGRB3, TLE1, ETF1, TUBB6, ARFGEF2, CADM4, AKTIP, DLX4, ACTB, EGFR, ACADL, RPL39L, ANXA3, COX7B, GP2, ESRRA, ALDH6A1, PPWD1, GPX7, APAF1, ANGEL2, ATF4, FXYD3, H2AC8,
CD86, CETP, ARL3, IL1B, ADGRE3, ANKRD2, GUCY1A2, GNB3, ASTN1, RPN1, ZC2HC1C, CNOT4, BCAR3, CDKL5, YKT6, CD68, CYP2C9, BACH1, C7, COA1, KNG1, CD55, EMX1, LAMA3, ATF5,
C22orf46P, ATP9A, TGFBR2, FOLH1, APOA1, GRK3, ARHGEF10, ADGRB1, SHC1, FAM13A, ACOT7, COL5A1, ADAM23, FAM215A, SACK1E, GDF2, AOAH, WASF3, GTPBP4, IL1R1, AKR1C1, EHMT1, ACOT13, CDC16, GLRX,
CXCL1, MTNR1B, H2BC5, CLSTN1, CHST3, DDX27, CNIH1, AURKA, BAD, ASNS, ADAM22, ANKLE2
